CPC019 MCF7 6H-BRD-K55827386-10.0
Homo sapiens, Enrichr library LINCS L1000 Chem Pert

Set type: genes differentially expressed after treatment with a drug or compound
Resource: https://clue.io/

Up-regulated or higher (78):
- ABI2 (abl interactor 2)
- ABR (ABR activator of RhoGEF and GTPase)
- ACAA2 (acetyl-CoA acyltransferase 2)
- ADCY1 (adenylate cyclase 1)
- ADCYAP1 (adenylate cyclase activating polypeptide 1)
- ADGRG1 (adhesion G protein-coupled receptor G1)
- ALDH3A2 (aldehyde dehydrogenase 3 family member A2)
- ALG12 (ALG12 alpha-1,6-mannosyltransferase)
- ARHGAP12 (Rho GTPase activating protein 12)
- ARHGAP32 (Rho GTPase activating protein 32)
- ARHGAP33 (Rho GTPase activating protein 33)
- ARID4B (AT-rich interaction domain 4B)
- ATRAID (all-trans retinoic acid induced differentiation factor)
- AVP (arginine vasopressin)
- BRD3OS (BRD3 opposite strand)
- C6orf120 (chromosome 6 open reading frame 120)
- CD93 (CD93 molecule)
- CFH (complement factor H)
- CLEC7A (C-type lectin domain containing 7A)
- COMMD8 (COMM domain containing 8)
- CSK (C-terminal Src kinase)
- CYP1A2 (cytochrome P450 family 1 subfamily A member 2)
- DPM2 (dolichyl-phosphate mannosyltransferase subunit 2, regulatory)
- DTNA (dystrobrevin alpha)
- EIF5A (eukaryotic translation initiation factor 5A)
- GLRX (glutaredoxin)
- HAVCR1 (hepatitis A virus cellular receptor 1)
- HBB (hemoglobin subunit beta)
- IGF1R (insulin like growth factor 1 receptor)
- IGFALS (insulin like growth factor binding protein acid labile subunit)
- IGHM (immunoglobulin heavy constant mu)
- INF2 (inverted formin 2)
- ING1 (inhibitor of growth family member 1)
- IPO9 (importin 9)
- IQGAP1 (IQ motif containing GTPase activating protein 1)
- ITGA10 (integrin subunit alpha 10)
- ITGBL1 (integrin subunit beta like 1)
- ITPR1 (inositol 1,4,5-trisphosphate receptor type 1)
- JAG2 (jagged canonical Notch ligand 2)
- KARS1 (lysyl-tRNA synthetase 1)
- KAT8 (lysine acetyltransferase 8)
- KAZN (kazrin, periplakin interacting protein)
- KCNK15 (potassium two pore domain channel subfamily K member 15)
- KDM4C (lysine demethylase 4C)
- KHSRP (KH-type splicing regulatory protein)
- KRT12 (keratin 12)
- LCN2 (lipocalin 2)
- LHX1 (LIM homeobox 1)
- MAPK1IP1L (mitogen-activated protein kinase 1 interacting protein 1 like)
- MARS1 (methionyl-tRNA synthetase 1)
- MLEC (malectin)
- MPP3 (MAGUK p55 scaffold protein 3)
- NAV2 (neuron navigator 2)
- NEMP1 (nuclear envelope integral membrane protein 1)
- NFATC3 (nuclear factor of activated T cells 3)
- NPHP1 (nephrocystin 1)
- NPHP4 (nephrocystin 4)
- NR3C1 (nuclear receptor subfamily 3 group C member 1)
- PIGH (phosphatidylinositol glycan anchor biosynthesis class H)
- PPP2R5B (protein phosphatase 2 regulatory subunit B'beta)
- PRPF4 (pre-mRNA splicing tri-snRNP complex factor PRPF4)
- RELB (RELB proto-oncogene, NF-kB subunit)
- TAF4 (TATA-box binding protein associated factor 4)
- TAF7L (TATA-box binding protein associated factor 7 like)
- TBC1D1 (TBC1 domain family member 1)
- TBPL1 (TATA-box binding protein like 1)
- TCEAL4 (transcription elongation factor A like 4)
- TCP11L1 (t-complex 11 like 1)
- TP53AIP1 (tumor protein p53 regulated apoptosis inducing protein 1)
- ZC3H7B (zinc finger CCCH-type containing 7B)
- ZNF783 (zinc finger protein 783)
- ZNF79 (zinc finger protein 79)
- ZNF821 (zinc finger protein 821)
- ZNF83 (zinc finger protein 83)
- ZNF862 (zinc finger protein 862)
- ZNHIT2 (zinc finger HIT-type containing 2)
- ZNHIT3 (zinc finger HIT-type containing 3)
- ZNHIT6 (zinc finger HIT-type containing 6)

Down-regulated or lower (64):
- AKR1C1 (aldo-keto reductase family 1 member C1)
- B3GALT1 (beta-1,3-galactosyltransferase 1)
- GULP1 (GULP PTB domain containing engulfment adaptor 1)
- DSCR4 (Down syndrome critical region 4)
- FUCA1 (alpha-L-fucosidase 1)
- CEP135 (centrosomal protein 135)
- IFNA2 (interferon alpha 2)
- ACVRL1 (activin A receptor like type 1)
- AP1M2 (adaptor related protein complex 1 subunit mu 2)
- BIN1 (bridging integrator 1)
- C6orf62 (chromosome 6 open reading frame 62)
- EIF4B (eukaryotic translation initiation factor 4B)
- GATA3 (GATA binding protein 3)
- AP3S2 (adaptor related protein complex 3 subunit sigma 2)
- BIRC5 (baculoviral IAP repeat containing 5)
- FMO2 (flavin containing dimethylaniline monoxygenase 2)
- LYN (LYN proto-oncogene, Src family tyrosine kinase)
- LPGAT1 (lysophosphatidylglycerol acyltransferase 1)
- CRY2 (cryptochrome circadian regulator 2)
- ATP9A (ATPase phospholipid transporting 9A)
- APOC4 (apolipoprotein C4)
- DSP (desmoplakin)
- HNRNPH2 (heterogeneous nuclear ribonucleoprotein H2)
- ANO2 (anoctamin 2)
- XPO7 (exportin 7)
- NOSIP (nitric oxide synthase interacting protein)
- FKBP4 (FKBP prolyl isomerase 4)
- AAK1 (AP2 associated kinase 1)
- IDE (insulin degrading enzyme)
- GINS3 (GINS complex subunit 3)
- BRCA2 (BRCA2 DNA repair associated)
- EPB41L1 (erythrocyte membrane protein band 4.1 like 1)
- ESRRG (estrogen related receptor gamma)
- ELSPBP1 (epididymal sperm binding protein 1)
- ADAMTS8 (ADAM metallopeptidase with thrombospondin type 1 motif 8)
- CASP10 (caspase 10)
- ART4 (ADP-ribosyltransferase 4 (inactive) (Dombrock blood group))
- CPNE6 (copine 6)
- PLXNA1 (plexin A1)
- CCR9 (C-C motif chemokine receptor 9)
- DKC1 (dyskerin pseudouridine synthase 1)
- CHRNG (cholinergic receptor nicotinic gamma subunit)
- ASGR2 (asialoglycoprotein receptor 2)
- ITFG1 (integrin alpha FG-GAP repeat containing 1)
- DNTTIP2 (deoxynucleotidyltransferase terminal interacting protein 2)
- ADGRB1 (adhesion G protein-coupled receptor B1)
- EGR4 (early growth response 4)
- AICDA (activation induced cytidine deaminase)
- HCG4B (HLA complex group 4B)
- PLXDC1 (plexin domain containing 1)
- CD7 (CD7 molecule)
- RFX1 (regulatory factor X1)
- SGF29 (SAGA complex associated factor 29)
- GTF2E2 (general transcription factor IIE subunit 2)
- BAHD1 (bromo adjacent homology domain containing 1)
- ABCC8 (ATP binding cassette subfamily C member 8)
- DPT (dermatopontin)
- RETREG2 (reticulophagy regulator family member 2)
- CHI3L1 (chitinase 3 like 1)
- ABCC6 (ATP binding cassette subfamily C member 6)
- DYNLL1 (dynein light chain LC8-type 1)
- VIPAS39 (VPS33B interacting protein, apical-basolateral polarity regulator, spe-39 homolog)
- WNT6 (Wnt family member 6)
- ATP6V0E1 (ATPase H+ transporting V0 subunit e1)
